Organism: Homo sapiens
Source: Enrichr library LINCS L1000 Chem Pert
Set type: genes differentially expressed after treatment with a drug or compound
Resource: https://clue.io/

Up-regulated or higher (25):
- ACTG2 (actin gamma 2, smooth muscle)
- CAP2 (cyclase associated actin cytoskeleton regulatory protein 2)
- CFD (complement factor D)
- CGA (glycoprotein hormones, alpha polypeptide)
- ESR1 (estrogen receptor 1)
- IGF1 (insulin like growth factor 1)
- KDM3A (lysine demethylase 3A)
- LRIG1 (leucine rich repeats and immunoglobulin like domains 1)
- MARCKS (myristoylated alanine rich protein kinase C substrate)
- MME (membrane metalloendopeptidase)
- MMP11 (matrix metallopeptidase 11)
- MYBL1 (MYB proto-oncogene like 1)
- MYLK (myosin light chain kinase)
- SCML1 (Scm polycomb group protein like 1)
- SCUBE2 (signal peptide, CUB domain and EGF like domain containing 2)
- SELENOP (selenoprotein P)
- SFRP4 (secreted frizzled related protein 4)
- SLC1A4 (solute carrier family 1 member 4)
- SORL1 (sortilin related receptor 1)
- SPRED2 (sprouty related EVH1 domain containing 2)
- SYBU (syntabulin)
- TCF4 (transcription factor 4)
- TMEM158 (transmembrane protein 158)
- ZBTB20 (zinc finger and BTB domain containing 20)
- ZEB1 (zinc finger E-box binding homeobox 1)

Down-regulated or lower (15):
- AKR1B10 (aldo-keto reductase family 1 member B10)
- ALDH1A3 (aldehyde dehydrogenase 1 family member A3)
- CTSC (cathepsin C)
- CXCL1 (C-X-C motif chemokine ligand 1)
- DDIT4 (DNA damage inducible transcript 4)
- KCNJ16 (potassium inwardly rectifying channel subfamily J member 16)
- PDGFA (platelet derived growth factor subunit A)
- PTGER4 (prostaglandin E receptor 4)
- RPS4Y1 (ribosomal protein S4 Y-linked 1)
- SGCB (sarcoglycan beta)
- SLC4A4 (solute carrier family 4 member 4)
- SRSF6 (serine and arginine rich splicing factor 6)
- TGFA (transforming growth factor alpha)
- TLR4 (toll like receptor 4)
- TNFSF10 (TNF superfamily member 10)

Set: LJP006 BT20 3H-QL-X-138-0.37
